Organism: Homo sapiens
Source: Enrichr library L1000 Kinase and GPCR Perturbations
Set type: genes differentially expressed after knockdown, knockout, mutation or overexpression of the named gene
Resource: https://clue.io/

Up-regulated or higher (300):
ABCD1 ABHD6 ABO ADAM22 ADAMTS13 ADGRE3 ADRB3 AGXT AKAP6 AKR1D1 ALDOAP2 AMN ANXA9 APC2 AQR ARID4A ARR3 BCL2L10 BOK BRF1 BTNL2 C13ORF41 C22orf46P C3orf36 C6orf47
CA5A CABP1 CABP5 CCDC57 CCT8L2 CD7 CDK4 CDK7 CFAP410 CHRNA6 CIRSR CLEC1A COMT CPN2 CRACDL CRHR1 CRYGC CYP2C19 CYP2C9 DCTN1 DDR1-DT DNM1 DPH5 DRD4 DUSP9
DUX4L8 E2F2 EAPP EDEM2 EEF1A1 EFCAB6 EFR3B EIF3H ELP3 EMX1 ENTPD2 ERC2-IT1 ERICH1 FBRS FETUB FGF17 FGF6 FOXD2 FOXL1 FSCN2 FSTL4 FUT5 GAPDH GCGR GDF11
GDNF GFRA2 GIPR GJD2 GLP1R GON4L GPATCH3 GPR25 GPR32 GPR45 GRK1 GRM1 H1-1 H4C7 HAND2 HAP1 HDLBP HES2 HEXA HEXA-AS1 HEXIM1 HEYL HHAT HLA-DOA HLA-DRB6
HNF1A HOXA3 HOXD9 HRH2 HTR1A HYDIN IBA57 IGF2-AS IGFALS IGHA1 IL21R IL36A IRGC KCNA2 KCNAB3 KCNC2 KCNIP1 KCNQ4 KCTD17 KHDC4 KIF25-AS1 KLF17P1 KRT33A KRT37 KRT38
KRT8 KSR1 LAMA1 LCAT LFNG LINC00474 LINC01558 LINC03124 LIPA LMX1B LOC100131825 LOC100294145 LOC100507164 LOC145678 LOC157562 LOC729164 LOC730227 LOC80054 LPAL2 LRIT1 LUZP4 LY6G6E MADCAM1 MAGEA8 MAP2K5
MC3R MED25 MLN MPC2 MTMR8 MTSS2 MVP MYH14 MYLK NBR2 NDUFB7 NECTIN1 NENF NEUROD6 NOL12 NPY2R NR3C1 NR6A1 NSDHL NT5M NXPE4 NYX OGFOD2 OPRD1 OPRM1
OR12D2 OR1F2P OR2H2 OR3A2 OR7E19P OSBPL7 P2RX2 PAFAH1B2 PAX7 PAX8 PBOV1 PCDH1 PCDHA10 PCYT1B PDCD1 PDIA2 PDX1 PECAM1 PES1 PFKFB4 PHAF1 PIWIL2 PKNOX2 PLAAT2 PNMT
POLD4 PPIA PPP2R5D PRDM8 PRDM9 PRKACG PTCH2 PXMP2 PYGO1 RAP1GAP RASGRF1 RBM4B RGR RGS11 RGS6 RIPOR2 ROBO4 RPL12 RPL13 RPL13A RPL19 RPL3 RPL37 RPL39 RPL4
RPS10 RPS12 RPS19 RPS20 RPS23 RPS6 RUNX2 S100A5 SCAND2P SCNN1G SEC14L4 SEMA4G SERINC3 SERPINA4 SERPINB13 SETD1A SETDB1 SFRP5 SIRT3 SIRT5 SLC18A3 SLC24A1 SLC25A42 SLC49A3 SLC6A2
SMAD6 SNRNP35 SOAT2 SSTR5 SSX5 ST3GAL4 STARD3 STK25 SULT1B1 TBX1 TBX10 TBX6 TIAM1 TLX1 TMEM238L TNKS TNR TNXB TPPP TPT1 TRAM2 TRAPPC3 TRBV10-2 TRIM62 TRPC3
TSPY1 TTC22 TTC38 TTLL1 TUB TUBA8 UBR2 ULBP1 USP5 VPS39 WNT1 WNT6 XCR1 XRCC6 XYLB ZBP1 ZFR2 ZGPAT ZKSCAN3 ZNF276 ZNF280D ZNF335 ZNF384 ZNF79 ZSCAN2

Down-regulated or lower (300):
ACOXL, H2BC17, SEMG2, PIAS2, SLC25A31, IGHM, H4C4, TPRA1, EXOG, PAPOLB, ELL, TLL1, PTK2, NIN, OR7A10, CFAP43, SCN7A, CHAF1B, RPE65, RAD54L2, OR2J3, LRRN2, NAA60, IRF1, SAXO6,
PKNOX1, SLC4A10, ZNF142, SNTB2, LOC100127886, SSTR4, DNMT1, ZNF613, FAM13C, XIAP, RRP1B, PDE6H, H1-2, KLHL22, GFM1, RECK, CYLC2, THRA, KNL1, BBS9, EMILIN2, MID2, FSHR, CD207, JPT2,
PUF60, PCDHB8, ENOPH1, ZBTB14, GYPE, MRM2, ZNF174, CAV3, METTL2B, MTMR7, BPESC1, CERNA1, RIMS3, SMC4, ACSL6, LZTR1, TUBGCP3, NPHP1, G3BP1, AKIRIN2-AS1, LOC100505960, ANAPC13, IFNA2, MMP27, TRPM3,
GRK4, RUNX1, H2BC11, GAS8-AS1, RUNX1T1, ASF1B, ADCY2, BLTP3B, INTS15, IFNA5, PURG, NRXN1, DYRK1A, PDC, KCNB2, JAK3, PRO2964, SPO11, AAK1, ADAM18, PTPN1, TCP10L, TNFRSF10D, FASTKD2, CYP2U1,
DHDDS, CDC20, ELK4, CRKL, ADGRV1, KLF8, COL4A3, MS4A2, IMPG1, MTMR10, BRCA2, LRRTM4, CUL3, IFNA16, FBXL18, ZNF214, CDH9, BIRC5, TRPC7, WDR4, AGFG1, RPS15, MATR3, LGALS13, ZNF355P,
OLAH, ZZEF1, EFHC2, CCDC102B, TGFBRAP1, RIBC2, ZNF695, KIF24, FANCA, OR2J2, GUCA1A, KDM4D, YY2, CLCA3P, MAP2K2, DRD3, GNPDA1, TIMELESS, AKAP5, NRF1, PTPN21, HMG20B, NSUN7, DGKB, IFNA8,
GRM8, HOXC13, DCAF17, ICMT, SLCO1A2, RNF216, UTP14A, PIK3CG, SOS2, TTLL5, SPICE1, PTPRJ, PSG11, ATG10, OR2F2, RARS2, TRPC5, TP53BP2, MEAK7, PDPK1, EMC8, MGAT4C, OR7E87P, ARHGEF12, ABCD2,
RFPL1, DRD1, SBSPON, CNNM1, TAGLN2, CBX5, ELAC1, SRPX2, KRTAP4-7, SCLY, SLC30A4, DNAJC8, RND2, H2AC16, SLC25A30, TAS2R13, KRT35, CDC45, NRAS, RORB, NSD1, ANAPC10, MAPK9, LINC00837, SLC75A1,
ZNF205-AS1, FLJ20712, DNAJC28, IL10, RPLP1, HNRNPA3P1, BCAP29, LRRC37A4P, KIAA0087, RECQL4, DIAPH3, METAP2, BPNT1, MCUB, PCDHGB6, ABCB4, SERPINB10, CEP104, FAM76A, OR2B6, ZNF3, CRHR2, OR1E1, POLR2I, ZNF41,
CTAGE1, H4C6, RRH, RNASEH2B, CEP41, TRMT44, TSBP1, ULK4, GOSR2, ZNF674, GABRA4, GMEB1, SLITRK2, AGBL3, ARHGAP33, HS3ST3B1, CCDC121, FEN1, DMC1, IL5RA, INCENP, IKZF3, EPM2A, APAF1, ID2B,
MRPL20, ZNF493, GPR6, ZNF132, SLC2A9, PCDH11Y, ZCCHC4, RAD51B, TTC12, PPEF2, TRAIP, PKD2L2, RUBCN, SLC5A12, PCDHB17P, MORC1, GAN, USH2A, FAM204A, FHL5, GMPS, SIPA1L3, STEAP4, SLC6A15, UBE2D2,
ITGAE, RNF17, LPAR4, ADCY10, GSN-AS1, GARNL3, OR5I1, GJB3, DUS2, SUZ12, CFAP46, RPS2P45, SRSF10, DNAAF8, IKZF2, NCAPH2, RAD51D, IFNA4, MAU2, APH1A, THAP9, CADPS, SMIM2, NRL, TRMT61A

Set: KIT knockdown 96h HT29
